BRD-K30863464
Homo sapiens, Harmonizome dataset LINCS L1000 CMAP Chemical Perturbation Consensus Signatures

Set type: small molecule perturbation
Association: gene-small molecule associations by differential expression of gene following small molecule perturbation
Measurement: gene expression by L1000 assay

Increased expression (189):
APOE, MAP4K1, BCL7A, MGP, CD207, DHRS3, FUZ, HLA-DQB2, PLA2G4C, PRSS53, CXCR4, SASH3, CYBA, FANCC, NDUFS8, PSMB3, KIT, CORO1A, UBAC1, TAF10, SNTA1, ART1, GPX4, MRAS, ZMYND10,
CD81, CAMK1, RNASE6, SPAG6, SUGP1, TNFSF10, ETHE1, NOD1, ARHGEF5, EFEMP2, C3, RPS28, CST6, TSNAXIP1, HOXA5, ST6GALNAC2, LGALS9, GPX1, ARL2, TMEM131L, GPR37L1, BAG1, PSMD3, ACAP1, TMEM51,
TP53BP2, RENBP, CD1C, TREM2, VWA5A, KAZN, HLA-F, CD3D, TIMP1, RAB5C, TUBB3, CGA, LAPTM5, HLA-B, RALY, POMT1, PRR14, ENDOD1, CSF1, DEXI, MYL9, ASXL1, SDHA, CORO1B, RHOH,
PEX5, RPS6KA1, CLSTN3, ST3GAL4, NCKAP1L, CCL24, HNRNPUL2, DENND2B, PTPN6, ICOSLG, HDAC6, SCNN1G, CD53, PBXIP1, GYS1, C11orf16, SEPTIN4, ASB13, CLPTM1, C1QA, RASSF1, TEX13B, IFT88, HLA-DQA1, CCDC28B,
CSNK2A2, SOD1, CADM4, CST7, A4GALT, RARB, GH1, S100B, LTB, HLA-DRB1, PARD3, BCAS4, PLAAT4, ITGB2, THRAP3, INPP5J, PIERCE1, HLA-A, PYCARD, RHOBTB3, ADCY9, LIMA1, ILK, PYGL, PITPNC1,
DEFA6, APOC1, CPE, NME3, DAPK2, TADA3, MAP3K19, GRM4, GLE1, COX8A, ITGB7, ARFIP2, FLAD1, ZCWPW1, SLAMF1, SIPA1, DBP, HSD17B10, ACAT1, RSPH14, ACSM5, HOXB3, HLA-E, AGT, ZNF384,
TSPAN1, PCGF2, PCBP4, TNK1, PIP4K2B, CCR5, AKT2, HLA-C, RAB27A, GSR, FBXO2, CD37, CXCL14, ATOH1, SLCO2A1, IFNGR1, SLC7A10, SLF2, PDK2, SLC52A1, ZNF428, CCR2, SDHAP1, MAP7D3, TRIM13,
WAS, PMP2, ARHGEF28, TMEM120B, TNC, CEP250, THEMIS2, TCTN1, SLC6A8, CPAP, BMP2, COL4A3, RAC3, DDX49

Decreased expression (227):
VPS54, VCPKMT, TMEM33, PANK2, TAF1A, GTPBP2, ATP11B, ZNF804A, NOAZFP, SLC7A11, TSPAN8, CNKSR2, HMG20A, MYO5C, ODR4, HSPBAP1, LRRC2, HOXD3, RFPL1S, GABRA5, CEP63, TDP2, PLA2G12A, KLF10, R3HDM2,
PTPRR, TRIM27, TM2D3, DTWD1, DSG2, CLCC1, STEAP1, CMAS, MLH1, ZNF770, PHKB, CYB561, MIA3, YIPF4, HIVEP1, FAM186A, NEMF, SLCO5A1, ABCC10, MACIR, MAP4K5, PRRC2C, N4BP1, TMA16, TIMM17B,
INHBE, MAD2L1BP, MORF4L1, SERINC5, MAGEC1, EXOSC8, SEMA3C, EIF3J, UBXN2B, BET1, WWP1, GALK2, MRPS10, ANGEL1, PEX5L, FAM111A, GPR22, CDH8, FBXL5, QTRT2, UBE3A, CHRM3, MKKS, KCTD9, GLRX2,
KRABD4, ZZZ3, DOCK4, AQP9, EFCAB14, MICAL2, IBTK, RYR2, N4BP2L2, PPWD1, PID1, IFRD1, OSBPL2, NRBF2, MCFD2, BCL10, RNASEH1, WDHD1, MTERF3, LIMK2, SLC30A10, ZNF692, PLA2G1B, GRB14, CSGALNACT2,
ATRNL1, RRP15, ARL4A, USP53, RPSA, THAP9, PDLIM5, SNAPC5, TASP1, ATP5PB, FPR2, LILRB2, VEGFA, TRA2B, TFRC, RPL37A, MGAT2, PMS1, NAMPT, EGR2, GREB1, NADK, SMC4, FCF1, AACS,
B3GALT2, RPL30, DHX15, BCHE, PRND, ZFP69B, YTHDC1, PKP1, DNAJB12, ERC2, NDUFB2-AS1, NAB1, SNAP23, NARS1, MLH3, FFAR2, THNSL1, EGR3, TMEM268, ZNF493, SQOR, C1D, SLC19A2, ATAD2B, IL1A,
UPK3B, ZNF184, DMXL1, SUPT7L, MOBP, ATP2B1, MNS1, GAS2, PRSS3, PSMA4, PSMA5, CAMTA2, MYO7B, EIF4E2, FKBP14, RMDN3, EGR4, ACP3, PLCB1, APOBEC3A, FEZ2, TUT7, COL4A6, MANSC1, DMP1,
PTH2R, SEC24D, H2AC6, NDUFAF1, SLC36A1, SEC23A, TSC22D2, RNF13, TREM1, TMED7, STXBP5L, IDS, HEPH, TMEM184C, TMX4, COL11A1, DPYSL3, PAWR, CDH9, MTIF2, PPM1B, TIA1, SLC25A17, KRTAP1-1, SCAPER,
MON2, BBS7, RPL39L, UBE2V2, PDS5B, IKBKG, KCNV1, RPL23A, NCALD, OTUD4, PPP4R3B, KCNK1, CTBS, COQ2, RIOK2, LRRTM4, SPG11, RUBCNL, SERF2, AREG, CILK1, KCNJ4, EEF1E1, CCT6B, ATXN3,
PER2, SPAST
